# Phenobarbital HepaRG GSE71446

Organism: Homo sapiens
Source: Enrichr library RNA-Seq Disease Gene and Drug Signatures from GEO
Set type: genes differentially expressed between conditions of a GEO RNA-seq study
Resource: http://www.ncbi.nlm.nih.gov/geo/

Up-regulated or higher (498):
OSGIN1 ALDH1L1 PDK4 PRDX1 XPOT MTRNR2L12 RBM47 AGFG1 ITM2B MT-ND5 AC010970 DAO REEP6 APOB PDE4DIP GCKR XRCC5 PABPC1 CYP51A1 TTR RPSA MKLN1 CLIP1 C6 SLC30A1
TMED2 SUN2 SCGN AMBP ABCD3 CYB5A ALDH3A2 AKR1C2 SEMA4G FAH SLC43A1 PGD ABCB11 SPTBN2 SEC16B EIF3M TTC39C HSPH1 CTPS1 MIA3 HSPA8 LARP4 DPYS TM7SF2 MT-ND1
SRXN1 NFIC GAGE12C GCDH AK4 DCAF11 HADH HABP2 KLB HJV PPM1L ACADM DDT MTRNR2L6 MT-CO3 TMEM192 DHCR7 SLC67A1 ACAT2 IPMK SRPRB SPTLC3 RPL13 MTND4P20 CTSB
ACAD11 GLUL CFHR1 RPL32 CBR1 DENND11 SERPINC1 CYP2C8 TEF LSS CPN2 APOC1 PER3 SLC27A2 PPDPF GRINA AKR1C4 GPX2 AC005336 SEPHS2 AKR1B10 ASB13 CYP7A1 AR UGT1A1
SLCO2B1 GSTA2 ACOX1 VPS13A PGRMC1 ECI2 ALAS1 SH3PXD2A PSMC1 DECR1 AOX1 EHHADH ETFB RPL23 GARS1 PEPD KNG1 HSD17B6 RPS2 SHTN1 CYP2C9 CREG1 IDH1 RPS13 SERPINA10
RPS8 LPP KLHDC10 GCLM ABCB6 LPCAT3 DCXR PTPRF RTN4 GPD1 HSPA1A TPT1 ABI3BP RIDA RBP4 RPS18 SAR1B CLUH TRIM25 GSR KLF15 SH3BGRL2 AZGP1 TMEM97 HSP90AA1
SERPINA6 XBP1 RPL27 CYP4F11 RAB5IF ATP5MC1 BTD SLC38A3 EIF5 ALDH3A1 EIF4B RPS27 HPD PSMA2 PHGDH AKR1C1 MMUT SERP1 POR TEX2 RPS2P5 MSMO1 MAOB CLMN RPL21
AASS COX7C GLYCTK PRXL2A SERPINF2 GSTO1 HPX C2orf72 SLC10A1 SGK2 EI24 ETNK2 CTSA MARS1 PNPO HPR MYH14 IARS1 ACSL5 WNK1 MYO1B RPL17 CMBL ODC1 GLS2
RP4-608O15 GRHPR CPB2 TALDO1 ARHGAP35 RPL3 RPS24 TASOR2 RPS4X SLC25A5 SULT2A1 RPL4 NHERF2 OTC NPM1 MTATP6P1 SLC47A1 CYP2B6 RP11-572P18 ETNPPL TST ENTPD5 TXNRD1 PRDX6 CHLSN
FRK SLC25A30 GSTA1 S100A9 CYP3A5 PIR BHMT2 GLDC RPS5 TCEAL4 RPL26 SCP2 PCTP CH507-9B2 APOA1 CYP27A1 PIPOX ALDH1A1 NR2F6 ECPAS CXCL13 APOE ATF4 PAIP2B HLF
TKT UGDH HSD17B11 ACAA1 CYP2A6 UGT1A4 G3BP1 PLGLB2 RPS3A SERPIND1 EPHB4 TMEM41A HSPA1B COX5A ALDH6A1 CYP2A7 SLC22A1 MT-CO1 PLIN4 ORM2 ATP5MG CBS PCK2 UGT2B4 DDC
MAT2A GNPNAT1 EPB41 NARS1 CEBPB NSDHL AKR1D1 CHPT1 HAO2 SHMT1 SLC38A4 ACSL1 GPR88 RPS6KA3 RPS20 AP1M2 GNAO1 SLC3A2 HMGN1 RPL5 ABCC2 FADS1 MTTP BKGD HSPA9
HECTD1 ASPH CCT4 MME TRIM16 TMOD3 PALLD MTHFD1 ALAD ALDH1B1 RP11-777B9 ACADSB IL17RC TMBIM6 PPARA HSD17B10 PAPOLA ACSM2A ABCA6 HGD CES1 RP11-2C24 AMOTL1 APPL2 SDC1
RPL6 EBP CYP3A7 TXN MT-CYB CNDP2 ETFDH INSIG1 MT-ND3 MT-ND4L ATP5PF RPS6 SLC25A13 PSMD1 AQP9 EEF1B2 RTCB SELENBP1 HMGCS1 SQSTM1 UBB AL135787 SCCPDH YARS1 ANKRD17
HSP90AB1 PCYT2 RPLP1 ARHGEF12 RPS12 CHCHD2 SDHD MT-ATP6 SLC31A1 NFE2L2 YIF1A FABP1 AGL PLG AHCYL1 C4BPB SLC25A1 NUDT16 RPL23A NT5DC1 RPS23 ATP6V0E2 CRLS1 AGT CCNG1
PTGR1 CREB3L3 SQLE CYP4F3 ATM HKDC1 TSKU PALS2 AKR1C3 RPL30 DHCR24 CST3 C5 OAF CCT6A F13B PRODH2 RPLP0 HACL1 MCFD2 RPL11 CHP1 NUCKS1 MT-ND6 WSB2
RCN1 MTRNR2L1 SERINC5 ZFP36L1 PIK3AP1 DPP4 ZNF770 FTL CHCHD10 EIF4EBP2 MGST1 IL13RA2 SMIM14 EPRS1 FTH1 CD164 ALDH2 HSPE1 GBA3 XPO1 SNTB1 UGT1A6 PSMA3 MT-ND4 ARG1
FAM120A TFRC ABCA1 SPTSSA MSRB1 COXFA4 PSMB2 UGT1A9 HSPA4L FDFT1 JUND RGN CYP2C19 CAT FKBP4 UGT2B15 BLVRB UQCRB MTRNR2L8 HNF4A CCPG1 BCAT2 MAT1A SULT1C2 RPS17
CTH DGAT1 ATRN C12orf75 MAN1A1 GLYAT ELOVL5 ACSS2 UPB1 AP3S1 MT-ATP8 TRIM16L PSME4 MPC2 CHDH SULT1A1 MRPL41 AKR1A1 AC096949 SLC27A5 MTRNR2L11 AGXT HMGN2 PSAT1 SORD2P
EPHX1 CYP2B7P MCRIP2 LMAN1 HSD11B1 RPL9P8 HAO1 RDH16 EPB41L4B HRG DIO1 PPP4R2 ALDH5A1 ADH5 HSPD1 HTATIP2 ILRUN COX6C ABCB1 CCT3 PEBP1 MT-ND2 GAGE12D

Down-regulated or lower (495):
DDR1, TNFRSF10B, LAMC1, PNRC1, CYP4F2, IQGAP1, PLXNB1, TPM1, CYP4F22, LMNA, TMBIM1, ENO1, EEF1A1, TPM3, SERPINA3, H3-3B, ANXA8L1, ACTN1, HIF1A, G0S2, GATM, PTTG1IP, LRP1, S100A2, UGP2,
HPGD, RPN2, APOC3, MTPN, APP, NEB, IL32, C4B, PROS1, UGT2A3, GUCD1, CYP2E1, TMEM123, MYLK, GANAB, MICAL3, NEDD9, MAP4, HLA-B, AHNAK, TLN1, APOL1, STOM, BNIP3, CYP4A11,
NDRG1, LAMB2, LY6E, PPIF, C1S, CYP4B1, CPS1, DDX39B, SLPI, CERS2, CHI3L1, RRM2B, DCTN1, AGRN, EGFR, NAMPT, GGCX, PPP1R3B, ADH1A, PTPRM, SERPINA1, ABAT, ROS1, BCL2L1, MVP,
TGFBR2, PPIB, PKLR, SLC39A14, GC, RPL19, C2, MT1E, GNB1, SYT12, PLOD1, ABLIM1, ACSL4, BACE2, EHBP1, CARHSP1, PGAM1, CGN, BCL9L, MT1X, FLII, SAA4, ARF3, CAPN2, HNRNPA1,
HMGCS2, ANXA5, KRT5, MAGED1, POLR2A, CFH, NAP1L1, ACLY, MAP4K4, EFEMP1, LRRC8A, TRAM1, KRT19, TF, LEPROT, WDR72, SRRM2, PDIA4, AKAP12, TPM4, SPSB1, ARPC5, NRP1, YWHAZ, HSP90B1,
ZXDB, VTN, PGK1, RXRA, ANXA2, SPTAN1, SGK1, COL12A1, ILK, PLEC, PON2, GLUD1, NOTCH2, ERRFI1, APBB2, SYT7, HSPG2, TNFRSF11B, DNAH11, FLRT3, CAV2, NRBP2, SLC2A2, PPP2R1A, GPAM,
FOXO3, SORT1, TGFBR1, TAGLN2, ARHGEF18, PPL, CCN2, ANG, SLC7A7, ALDOB, PKM, CALD1, COL8A1, MBNL3, ACTN4, RHOB, TRNP1, AKAP13, PAM, CRIP2, FAM13A, PPP1R3C, TUBA4A, SHC1, USP9X,
AXL, THBS1, ABCC3, CSTB, HIGD1A, SDC3, WWC1, SLC6A8, STK39, UGT2B7, BNIP3L, IGFBP2, ANXA1, PTPA, PRKAB2, ARLN, SUSD2, SH3BGRL3, C1R, TNS3, EGR1, MGLL, SPTBN1, MET, MFGE8,
NXPH4, PALM2AKAP2, MYL12B, CFB, FKBP5, DDB1, TM4SF4, CAPZA2, P4HB, H6PD, CDK5RAP2, RETSAT, STAT3, KLF9, CLDN1, ATP2B4, PCDH7, KANK2, GNAS, OS9, FLNB, AHNAK2, MAP2, SLC25A6, MYH9,
MCCC2, COL5A1, CYB5R3, TCAF1, IARS2, EEF2, SERPINA7, MCL1, CLIC1, SAA2, RP11-903H12, CCDC198, SAA1, EIF4G1, NEK6, TIMP1, TNS1, SEL1L, SERINC1, CD63, VEGFA, ATP1B1, AHSG, ZYX, ATP2A2,
PRDX3, CALR, YBX1, NCOA4, MCCC1, MSN, ANPEP, SCARB1, SERPINE1, CYP4A22, KRT18, TP53INP1, EXT1, SETD7, LPIN2, KLF6, SHMT2, SLC46A1, HEG1, HYOU1, NIBAN2, ACTG1, ELL2, EEF1A2, RPS6KA2,
GTF2IP4, PHLDB2, FGB, TGFBI, SERF2, TMSB4X, HDLBP, CDKN1A, TUBB, SCD, MYL6, CA9, ANXA8, GYS1, ADSS1, CCN1, SCNN1A, MYO1C, YWHAQ, DUSP1, PTMA, LASP1, ATP1A1, FGA, INF2,
RHOA, PFKL, TIMP2, CAST, ABLIM3, FASN, PIGT, PRPS2, PRSS23, IGFBP3, ECH1, UBA1, ACAA2, DDX3X, TMSB10, DSTN, TPI1, HP, ABCA2, PPP1CB, C1QL1, CHD4, MAOA, PTPN11, PDZK1IP1,
CES3, PLIN2, ESYT1, BMP1, NUCB1, COL27A1, CLU, FAM47E-STBD1, YWHAE, RBM39, CTSD, EGLN3, SREBF1, TOB2, HNRNPUL1, MICAL2, TES, ATP5F1B, AJUBA, FLNA, LAMA5, PDXK, TFPI, CD109, EIF4A1,
DSP, FGG, PLXNB2, DYNC1H1, CAV1, SLC4A2, BIRC3, ESYT2, PRKAA1, CITED2, CAPN1, SERPING1, ZNF395, GPX3, MT2A, IFITM3, TM4SF1, TGM2, HLA-E, ADH1B, RARRES2, ABCC6, RHOC, ITGA5, AFM,
BSG, MARCKS, PTMS, MYCBP2, PDIA3, NABP1, RRBP1, PHLDA1, CYBRD1, STEAP3, ATP5F1A, OGDHL, PSAP, MT-CO2, PPIA, G3BP2, EIF4A2, CP, PTPRU, MYL12A, KDR, GLG1, DSEL, ITIH4, PLOD2,
ALCAM, TSC22D3, G6PC1, KCNJ16, HLA-C, EHD2, GAPDH, SEL1L3, TUBA1B, ARPC2, BAAT, ERO1A, SULF2, SBDS, CTNNB1, GGT5, TRAM2, ITGA3, ANGPTL3, ALDOA, UBC, CALU, PRRC2B, DDX17, CAVIN1,
SOD2, AMOTL2, PFKFB3, GRN, C3, SLC38A2, SLC22A7, SDHA, APMAP, PIK3R1, EPAS1, SLC37A4, LRRK1, PLOD3, FKBP1A, APLP2, PROX1, PEG10, HNRNPK, EIF4G2, WDR1, FNBP1L, MSI2, CPED1, LDHA,
TMT1A, NUMA1, MYOF, CNOT12, AKT1, GFRA1, CPD, ID2, FN1, ANKRD1, HADHA, PDLIM1, ANXA4, NBPF13P, PRKAR1A, IDH2, TMEM43, ITGB1, KRT8, GPI, ASS1, INHBE, JAK1, ETS2, RPL10,
GPM6B, PDZK1, ACTB, APOH, HADHB, SLC12A4, NNMT, ADI1, EMP2, PTP4A1, S100A10, CRIM1, PDIA6, LIPG, SDC4, ABHD2, VCL, C4A, HSPA5, PCSK6

Study: GSE71446
